Gene list: BRD-K78167523_-666_HA1E_6.0_h_10.0_um
Species: Homo sapiens
Database: Harmonizome dataset LINCS L1000 CMAP Signatures of Differentially Expressed Genes for Small Molecules
Set type: small molecule perturbation
Association: gene-small molecule associations by differential expression of gene following small molecule perturbation
Measurement: gene expression by L1000 assay

Increased expression (31):
- AHNAK2 (AHNAK nucleoprotein 2)
- CBLB (Cbl proto-oncogene B)
- CD44 (CD44 molecule (IN blood group))
- CD48 (CD48 molecule)
- CD55 (CD55 molecule (Cromer blood group))
- CLIC3 (CLIC family member 3)
- CLU (clusterin)
- DDX3Y (DEAD-box helicase 3 Y-linked)
- EIF1AY (eukaryotic translation initiation factor 1A Y-linked)
- ENPP2 (ectonucleotide pyrophosphatase/phosphodiesterase 2)
- FBN2 (fibrillin 2)
- IL1RN (interleukin 1 receptor antagonist)
- KDM5B (lysine demethylase 5B)
- MCUR1 (mitochondrial calcium uniporter regulator 1)
- MS4A1 (membrane spanning 4-domains A1)
- NAMPT (nicotinamide phosphoribosyltransferase)
- NFKB2 (nuclear factor kappa B subunit 2)
- NREP (neuronal regeneration related protein)
- NUMA1 (nuclear mitotic apparatus protein 1)
- PLAC8 (placenta associated 8)
- RPL31 (ribosomal protein L31)
- RPS6KA1 (ribosomal protein S6 kinase A1)
- S100A2 (S100 calcium binding protein A2)
- SERPINB9 (serpin family B member 9)
- SIK1 (salt inducible kinase 1)
- SRC (SRC proto-oncogene, non-receptor tyrosine kinase)
- SRSF6 (serine and arginine rich splicing factor 6)
- TMEM14A (transmembrane protein 14A)
- TNC (tenascin C)
- TNFSF10 (TNF superfamily member 10)
- ZBTB35 (zinc finger and BTB domain containing 35)

Decreased expression (37):
INSR, S100P, ABAT, ADI1, PRPF40A, CDC50B, PCDH9, SPINK1, NPTX2, FBXO21, IGFBP5, GARS1, CYCS, SPTBN1, LRPAP1, FZD6, HEBP1, H2BC4, DPYSL2, ACACB, CRABP1, GNAQ, CXCL14, CPE, CIRBP,
ADD3, NET1, 1060P11.3, TFPI, USP22, SLBP, IL6ST, OLFM4, AREG, ARNT2, SERINC5, SPTAN1
